PTK7 KD HUMAN GSE50138 SAMPLE 701
Homo sapiens, KEA3, kinase perturbations GEO library

Content: genes that change after a single kinase is perturbed (GEO study)

Genes (286):
MIR155HG SIMC1 UBLCP1 BMPR1A DUT TAF15 FMNL3 DICER1 IQCB1 PAIP1 SPECC1L RAB1C ATF7 BTBD1 SVIP APEX1 PIGK AP3D1 SLAIN1 MOV10 TC2N MGC72080 GGCX SPG21 SUSD1
SMARCC2 CIZ1 SNORA70 CCNG1 TOB2P1 SAMD12 STK39 CRIPT KRT34 FHL1 H2BC12 ICMT TRIM44 OR8G1 LONRF1 SMAD1 TM4SF18 PIGP NOL9 XPNPEP1 HOXC5 PLEKHA1 ANK2 AGBL2 RAP2A
SERINC5 RMND5A MTHFD2 EFCAB10 AAGAB FERMT1 CERS5 ZNF594 LOC100049716 HSD17B12 OR8G5 DMAP1 BRCA1 PEX10 CYP1B1 SNORD15A ARL2 HIF1A MBNL1 PASD1 UPP1 KDM2B PPP1R2 SPAST ABRACL
SLC7A2 TRAF1 KIF3B FPGT-TNNI3K KDELR3 NSMCE1 JAM2 BCL7A CHMP3 GNAL SLC7A1 SESN2 SNX12 LRRC28 OR1F1 CHD1L NOL7 CTC1 SFT2D1 CHCHD4 COPS2 PIK3CB WDR45 PTPN3 SFXN2
SNORD24 YIPF5 CEP19 HIPK3 TMCO6 RPS24 FDPS IL1R1 ADA PSMG3 TSPAN31 TMEM156 HMBS NARF ELP1 MVB12A ENAH NUCLEOLIN CDK6 MOB1B GSKIP DSC2 NOA1 MRPL17 YAF2
ZMAT2 ARHGEF2 EIF5A2 CCND2 HDGFL3 PHGDH CTBP1-DT SGPL1 TESK2 PCGF6 LINC01116 ATXN7L3 XPO4 CBS SRP72 SARS1 ZNHIT6 USP12 KIAA0319L ROCK2 MBNL3 ASNS LZTFL1 PLPP1 STYX
ABR AKAP12 FERRY3 ELMOD1 CDC42EP1 HIPK2 GYS1 COIL TAF5L SLC9A7 TRMT6 YDJC GATM SLC25A10 PLPP6 USP25 SLC30A1 ABHD11 CPM PPP3CA HDDC2 SMPD2 STC1 MAFIP HAT1
RBL2 PDK1 FYCO1 TUBGCP3 ULBP1 PCP4L1 CTR9 NCOA1 EXTL2 R3HDM1 PPIL1 PKD1P1 SLC16A9 TLCD4 FGF1 MAP1B GPR160 MEST LAMP3 ZFP69B ZMAT1 PHF11 RNF157 EIF6 TNFRSF21
PCK2 SLC35B2 KDM1B EDF1 HACL1 LAMC2 ST3GAL6 FRA10AC1 LEF1 TMBIM4 FAM3C MYO5C C6orf52 SEPTIN11 PGLS UBE2M DACT1 PATJ CCT6A TMPRSS11E SLC16A13 NRBP2 MSMO1 NHP2 UFSP2
FAM117B SLC29A2 ESYT1 DIAPH1 SENP3 MIRLET7A2 GALNT1 YEATS4 YARS1 AP1S3 CNTRL HSD17B6 PPIL6 DDIT4 NIPSNAP2 DGAT2 PLCXD1 H2AC14 TMTC4 PSAT1 USF3 CLASP2 DDHD2 DUS1L MDM2
SLC35G1 C7orf25 PCDHA6 TMEM214 MBOAT1 DRAM1 RNF10 MEIOC C19orf53 TLCD1 RPL29 GPD2 GPHRB PLSCR3 TMEM184C REPS2 SNAP29 MICALL1 ITPRIPL2 PCCB MINDY2 NIT1 COPS3 GPT2 SLC27A2
JDP2 SAMD15 FASN BCKDK NDUFB10 SLC6A9 AGO1 ARNT NKAP FAM114A2 SRD5A3
